# Huntingtin Stalls Ribosomes Represses GSE146673 1

Organism: Mus musculus
Source: Enrichr library RNAseq Automatic GEO Signatures Mouse
Set type: genes differentially expressed between conditions of a GEO RNA-seq study

Up-regulated or higher (250):
Prnp, Cwc22rt4, Nacc2, Masp1, Bicc1, Ppm1m, 5730409E04Rik, Cyb5r1, Tnfrsf1b, Hacd1, Fam114a1, Myl9, Klf12, Plcb4, Dennd2b, Tanc2, Cwc22rt1, Cemip, F2rl1, Rftn1, Plod2, Pdzrn3, St3gal5, Ttc9, Tcaf1,
Pdgfrb, Ccl17, Setbp1, Col11a1, Grn, Tgm2, Mtus2, Angptl4, Pmepa1, Itgb5, Bhlhb9, Ccng2, Prrc1, Aplp1, Plekha2, Tgfb3, Sirpa, Zbtb47, Prss23, Adprh, Ccni, Pnrc2, Tnfaip2, Pcdhac2, Synpo,
Lrrc8a, Cald1, Kcnk5, Sptbn1, Ostf1, Lamtor3l, Arx, Txndc16, Gnai1, Sgce, Npepl1, AA414768, Pou3f3, Mmp19, Evc, Mageh1, Ephb2, Actr3-ps, Npc1, Aebp1, Slc4a4, Fbln2, Timp2, Tnfrsf11b, Cdon,
Fam171b, Fcgrt, Nrep, P4ha3, Rusc2, H2-T23, Tep1, Trib3, Dennd1a, Copz2, Lrrn1, Ltbp1, Whrn, Wdfy1, Bgn, Nox4, Fgfr2, 2510009E07Rik, Chst14, Lims2, Fkbp14, Plcg1, Gm4366, Creb3l1, Armcx3,
Pappa, Tent5a, Qsox1, Cwc22rt7, Scpep1, Eva1a, Chac1, Itm2a, Arhgef10l, Sardh, Pdlim5, Adam19, Armcx2, Hs6st2, Pde4a, Rin2, Col6a2, Rflnb, Arxes2, Ndrg1, Svil, Cdkn2c, Megf10, Ccnb2, Mboat2,
Ndufv3, Foxf1, Arxes1, Zfp182, Col4a2, Tagln, Flot1, Plxdc2, Cat, Ano1, Igsf8, Tpp1, Tanc1, Dnajc15, Pawr, Lrch2, Arl8a, P3h1, Fam177a2, Lox, Dpysl3, Ppic, Acot2, Lmo7, Plod1,
Igfbp2, Pck2, Rgs12, Arrdc4, Adgra2, Podn, Gnb4, Pmaip1, Speg, App, Nbl1, Dusp1, Alkal1, Cfap20dc, Slc75a1, Fhl1, IL1F9, Prelp, Clip4, Ctsd, Cd248, Klhl13, Stag3, Phyh, Shroom1,
Renbp, Nid2, Kcnab1, Gm2a, Klhl30, Cnnm4, Tcn2, Cgnl1, Pgap2, Calu, Serpine2, Zfp521, Vcp-rs, Smim14, Pde8a, Tmed3, Tspan2, Tgfb2, Ptprd, Col12a1, Erfe, Jdp2, Manba, Fam177a, Anxa6,
Cwc22, Hs6st1, Lhx2, Ece1, Mxra8, Csrp1, Tpm1, Ckb, Tead3, Filip1l, Gm29216, F3, Ramp3, Sulf1, Fabp3, Prrx2, Chst2, Pbxip1, Cwc22rt6, Paqr8, Kalrn, Sytl2, Hexb, Runx1, Col4a1,
Cst3, Robo1, Trim56, Rcn3, Plagl1, E2f6, Esyt2, Sidt2, Cwc22rt2, Cwc22rt5, Ank2, Fat4, Txnip, Fgf7, Plekha5, C1qtnf1, Tll1, Cpe, Ltbr, Mpg, Plxnd1, Bmper, Serinc3, Siae, Itpripl2

Down-regulated or lower (250):
5830417I10Rik, Abcb1b, Ablim1, Ackr3, Acly, Adamts1, Add2, Afap1l2, AI661453, Alcam, Ank, Ank3, Ankrd1, Apcdd1, Apln, Aqp1, Arhgap22, Arhgef5, Arhgef9, Arsj, Artn, Atxn10, Bag4, Bahcc1, Bcr,
Bop1, C1ql1, Calhm2, Casd1, Cavin3, Ccdc134, Ccl2, Ccnd1, Ccser2, Cct5, Cd200, Cd24a, Cd34, Cd82, Cd9, Cdc40, Cdk6, Chd3, Chmp4c, Cmss1, Cnnm1, Cobl, Col1a2, Col5a2, Coro2a,
Cpne8, Cpsf1, Crabp1, Cstf2t, Cyrib, Dab2, Dazap2, Dcaf13, Dchs1, Deptor, Dhcr24, Dmrt3, Dock8, Dock9, Ehd1, Eif4b, Elavl2, Elovl6, Eml5, Eny2, Epb41l2, Epn3, Eps8, Espl1, Fasn,
Fmnl1, Foxd1, Foxl2, Fst, Gcnt1, Rgs16, Gfus, Gm14032, Gm7666, Got1, Gramd4, Greb1l, Gsto1, Gtpbp1, Has2, Heatr1, Hoxb2, Hoxb3, Hoxb8, Hoxb9, Hspa1b, Idi1, Ifitm3, Ipmk, Isyna1,
Itga6, Kansl2, Elk3, Kcnn4, Klra4, Kpna2, L1cam, L2hgdh, Ldlr, Llgl2, Loxl4, Lrp5, Lrp8, Lrpprc, Lxn, Magi3, Man1a, Map1b, Mars2, Mcrs1, Mdn1, Met, Mfap3l, Mfsd2a, Mid1,
Mrtfa, Msi2, Mtcl1, Mtdh, Mtrnr2l7, Myg1, Mylip, Nadk2, Nav3, Nfkb2, Nherf1, Nptxr, Nqo1, Nudt4, Nup210, Otulin, Pard6b, Parp8, Parvb, Pax2, Pcgf5, Pcnt, Pdcd11, Pdlim2, Pfkl,
Pak1, Pla2g6, Plec, Plpp2, Podxl, Polr3b, Polr3h, Pop1, Ppid, Ppm1l, Ppp1r9a, Prkar2b, Prodh, Prrg4, Prxl2a, Psd, Ptprb, Pttg1ip, Pwp1, Pwp2, Pxdc1, Rab6b, Racgap1, Rai14, Rassf3,
Recql4, Rnf213, Rps19bp1, Rps2-ps13, Rps3a2, Rrp1b, S100a4, Scarf2, Sema4b, Sema4d, Senp1, Sh3pxd2a, Shcbp1, Sipa1l1, Sipa1l3, Skp2, Slc11a2, Slc16a1, Slc1a5, Slc2a3, Slc38a2, Slc6a17, Slc7a6os, Smarcd1, Sms,
Snu13, Snx27, Spint2, Spire2, Sprr2k, Sqle, Srebf2, Ssx2ip, Stard4, Stmn2, Ston2, Suclg2, Sybu, Syne1, Syne2, Taf1, Tarbp2, Tbc1d22a, Tbx20, Tbx3, Tead4, Tet1, Them6, Thop1, Timeless,
Tjp2, Tm4sf1, Tmcc3, Tmco4, Tmem184b, Tpd52, Trib1, Trim47, Trmt11, Trpa1, Tspan14, Tspan9, Ttll12, Upp1, Utp20, Utp4, Vcam1, Wnt7b, Wwc1, Zdhhc2, Zfp36l2, Zfp462, Zfp7, Zfp740, Zfpm2

Study: GSE146673
